Set: Minaprine
Species: Homo sapiens
Database: Enrichr library LINCS L1000 Chem Pert Consensus Sigs
Set type: genes differentially expressed after treatment with a drug or compound
Resource: https://maayanlab.cloud/sigcom-lincs/#/Download

Up-regulated or higher (248):
A2M, ACADM, ACP5, ACTA2, ADARB1, AIM2, AK4, ALOX5AP, ANGPT1, ANXA10, APEX1, ASPN, ATF3, ATP6V1D, BBOX1, BCKDHA, BHLHE41, BICD1, BIN1, C1QA, C1QB, C1R, C1S, C7, CAPG,
CASP10, CBX3, CCL8, CCNA2, CCNB1IP1, CD163, CD34, CD40, CD48, CD58, CD84, CDKN2C, CEBPZ, CENPF, CENPU, CEP55, CHI3L1, CHI3L2, CHN1, CHST1, CITED1, CLCN3, CLDN10, CLDN8, CLEC10A,
CLEC7A, COG7, COL15A1, COL1A2, COL3A1, COL6A2, COL6A3, COQ2, CP, CPVL, CRISP3, CSGALNACT1, CTSK, CXCL10, CXCL13, CXCL9, CYCS, DAPK1, DAXX, DBF4, DCN, DCUN1D4, DDR2, DEPP1, DHTKD1,
DNAJC9, DPYD, DPYSL3, DTL, EDNRA, EFHD1, EFNB2, ELOVL2, EPHA3, EXTL2, FABP7, FAM111A, FAM3C, FMO2, FMO3, FOXG1, FXYD2, FXYD5, FXYD6, FZD6, GABRP, GALNT12, GAPDH, GAS1, GIMAP4,
GIMAP5, GNAQ, GOLM1, GPNMB, GSAP, GSTO1, GTPBP8, GUCY1A1, GUCY1B1, HERC5, HLA-DMB, HLA-DQB2, HMGB2, HOPX, ID4, IDE, IDH2, IFI44, IFI44L, IGLL1, IKBKE, IL13RA2, ISLR, ITGB2, ITGBL1,
KAZN, KCNN4, KCTD12, KIF20A, KRT14, KRT15, LAP3, LCP2, LGALS2, LHFPL6, LMO4, LPAR6, LRBA, LRRC15, LTF, LUM, LY96, MAOB, MCM5, MCM6, MCUB, MEF2C, MEIS2, MLPH, MMP11,
MMP7, MMP9, MRPS16, MSMB, MYBPC1, MYH10, MYLK, NES, NID2, NNMT, NPY, NUSAP1, OLFML2B, OXA1L, P4HA1, PAPSS1, PAXBP1, PDE4DIP, PDLIM3, PDP1, PDZK1IP1, PKIA, PLPP3, PNKP, PODXL,
POLE2, POSTN, PPP3CB, PRC1, PRDX4, PRELP, PRIM1, PRKAR2B, PRKD3, PROM1, PSIP1, PTN, PTTG1, PTTG1IP, RBM3, RBM47, REXO2, RFC2, RFC3, RGS4, RHOBTB3, RHOH, RNASE1, RNF144A, RPN2,
RPS4Y1, RRAGD, RRM1, RRM2, S100A7, S100A8, SAP30, SERPING1, SFRP1, SIRT3, SLC1A3, SLC25A6, SLC43A3, SLN, SMAD1, SMCO4, SNRPB, SNX10, SORT1, SPARCL1, SPINK2, SPP1, SPRY1, SRC, SRP54,
SRPX, TACSTD2, TAGLN, TCTA, TFAP2C, TGM2, THBS2, TMEM45A, TMOD1, TMSB15A, TNFSF10, TRAPPC3, TRIB2, TRMT2B, TSPAN4, TSPAN8, TYMS, UBE2G2, VAMP5, VSIG4, YME1L1, ZBTB16, ZWINT

Down-regulated or lower (248):
AAMDC, ABHD4, ABHD6, ACKR3, ACSL5, ACYP2, ADAP1, ADCY9, ADIRF, ADRB2, AHNAK2, AKR1B10, AKR1C1, AKR1C2, AKR1C3, ANPEP, AOC1, AOPEP, ARHGEF40, ARNT2, ARTN, ASS1, ATP2B1, BAMBI, BASP1,
BMP2, BMP4, BMP6, BRD4, BTG1, BTG2, CA12, CACNA2D2, CACNA2D3, CALCA, CALML4, CAPN6, CARD10, CD36, CD55, CDH17, CDIPT, CDK2AP2, CDKN1A, CEMIP, CES1, CFD, CFTR, CHP1, CLC,
CLCA1, CLIC3, CLU, CNBP, COL4A5, COTL1, CPT1A, CRAT, CSF3R, CST1, CST3, CST4, CX3CR1, CYB5A, CYFIP2, CYP4F3, DEFA5, DEFA6, DGKA, DHRS2, DIPK1A, DKK1, DKK4, DMBT1, DPEP1,
E2F2, EDN3, EIF5A, EPHB2, ERAP1, ERVMER34-1, ETS1, F3, FABP1, FBN2, FHL1, FLRT3, FOXF1, FRY, FXYD3, FZD10, GAB2, GALNT10, GPC3, GPR137B, GPX2, GREM1, GRK5, GSTM3, GUCY2C,
HAL, HDGF, HMGCS1, HOXD1, HSD11B2, HSPA2, ID1, ID3, IER5, IFIT1, IGFBP2, INPPL1, ITM2C, ITPKB, ITPRID2, KLF4, KLF5, KRT18, KRT20, KRT8, L1TD1, LASP1, LEFTY1, LGALS4, LPCAT1,
LRP4, LSM5, MAB21L2, MAN1A1, MATN2, MEP1A, MGAM, MKNK2, MMP3, MNAT1, MS4A3, MT1F, MT1H, MT1X, MTCL1, MUC2, NAT2, NDRG1, NEBL, NEFH, NOTCH1, NPRL2, NQO1, NR4A2, NRXN3,
NTS, ODC1, OLFM4, PAK1, PCCA, PDGFD, PDZD2, PF4, PGF, PIK3C2B, PKP2, PLLP, POLG2, POLR2I, PPBP, PPP3CA, PRDX2, PROCR, PRR14, PTCH1, PTGER4, PTH2R, PTHLH, PTPRG, RAB1A,
RAB29, RAB32, RASSF2, RBM34, REG1A, REG3A, REL, RELB, RGS2, RNASE2, ROBO1, ROGDI, RSF1, RUBCNL, S100A10, S100A11, S100P, SAC3D1, SCG5, SCGB1A1, SCUBE2, SEC62, SELENBP1, SEMA3C, SEMA5A,
SERF2, SERPINA1, SERPINI1, SHC1, SLC12A2, SLC24A3, SLC26A3, SLC2A1, SLC38A1, SLC7A11, SLC7A5, SMTN, SNX11, SORL1, SPAG9, SPINK1, SPINK4, SPINT2, STAP2, STK10, SWAP70, SYBU, SYT1, TAC1, TCEAL2,
TCIM, TENT5A, TFF3, TFPI2, TGFBI, TGFBR2, TGFBR3, TKTL1, TNFRSF10B, TOB1, TPBG, TRIM22, TXNDC9, UCP2, UGT2A3, UGT2B17, USH1C, USP7, VIL1, WIPI1, ZFP36, ZFP36L1, ZG16
